Set: TGFBR2 knockdown 96h PC3
Species: Homo sapiens
Database: Enrichr library L1000 Kinase and GPCR Perturbations
Set type: genes differentially expressed after knockdown, knockout, mutation or overexpression of the named gene
Resource: https://clue.io/

Up-regulated or higher (300):
GOLGA6A, CADM1, TRAPPC11, CDC5L, GLRX, SP100, DNAI7, PDGFB, ELAC2, CACNG2, LPIN1, FOXE3, C22orf46P, ULK2, USP3, DAXX, SLC30A4, ATXN3, IL15RA, ZNF480, EIF4A2, IL5RA, MATN1, B3GALT5, PDC,
HR44, GYPA, GGTLC2, TMEM186, PRKD2, CELA3B, GADD45A, SOCS1, ARHGEF38, CBLIF, RPS14, ITGB2, KCNV2, SLC25A6, CAMK1G, LILRB5, ADAMTS5, CBLB, THRB, DMPK, REPS1, ATP6V1D, PAM16, ZNF365, CRYBG2,
KLHL1, CNGA1, ZNF518A, EPHA5, NFKB2, UGT2B15, OR3A2, WNT6, OR7E24, LOC100131532, NHP2, DELEC1, VNN1, CPT2, RP2, FRMD1, UTF1, RAPGEF3, PYGL, DUS2, BPHL, RPL17, MTRF1, H3-4, H2AC8,
RNASEL, INSIG1, NBR2, RIPK1, MYOM2, KCNB2, MGAT5, SOCS7, CLDN14, PSCA, TAS2R13, SIK2, ARSF, PIDD1, FAM204A, AANAT, PCDHGA8, MIS18BP1, OCLN, KCNJ5, CNTNAP3B, ELK1, DOP1A, CYP2D6, RRH,
TRIM2, LOC729164, PSG3, LOC100130354, INSL3, MED22, GKN1, TRIM29, CD207, OLFM1, APOA2, LIPA, CHN1, GYS2, GGA2, IFT70A, PATJ, MARF1, CCDC40, TRIM48, ADCY9, ZNF701, TTC23, CLDND1, OPRK1,
SNORA21, IFNAR2, BRME1, PPWD1, ZNF586, CCDC92, MAGEB4, TRPV5, MRPL4, NPFF, KRT24, ANKRD6, TRIM3, CXXC4, PKD1L1-AS1, PRO2964, KIR2DL4, MTMR10, CAPN3, CST2, MYO7B, LARP7, MMP20, CCT8, HSD17B1,
CEP290, PAX5, DRICH1, GPR75, STK10, CARD14, CCR6, N4BP2L1, USP2, SPICE1, RPL10L, FLJ20712, ALX3, ZNF430, KIR3DS1, GFOD1, CLCN4, ZC2HC1C, GRB10, SNX2, ECEL1, MYH1, ANXA9, IL23A, EPB41L5,
LRCH1, DLGAP2, KCNA1, BTF3, CEBPD, KIR2DS4, PPIL2, ZFAND6, PANK4, ZNF277, DDIT4, PCSK6, ZNF460, TPT1P8, SLC25A10, KLHL24, MAT2B, ELSPBP1, VDR, TASP1, ATXN8OS, OMP, CRHR1, CFAP45, AICDA,
ASCC1, CAMK4, TAS2R14, NMBR, DLG2, ATP2A1, MYO3A, P2RX2, VPS13D, MLLT10, FAM149A, PDE6H, SLC13A4, ZNF419, HCN4, PTPN1, LOC100130331, ERCC5, PGRMC2, PRMT8, OR3A3, ATP5PO, STYK1, GOLGA8G, ANKRD34C,
TRPC4, UBA5, EDN1, BEAN1, MIER2, ZNF140, PXDC1, BCL2L2, PAFAH2, TTLL5, DSTYK, CBY1, KCND1, AVPR1A, ADAM30, TGM4, UTP14C, CTIF, CHRNG, GJA9, LIMCH1, ULK4, CTSE, TMEM156, ARID5B,
IGFBP2, SUGP1, GRIN1, ETAA1, TRMO, TRMT44, ING4, MOS, KRTAP1-3, SUSD4, HTR3A, CFAP43, CHRNA4, PLEKHS1, ZNF3, HIVEP1, SLC25A16, FARP2, PTGS2, MINK1, LOC100294145, FRMD4A, IFNW1, CACNG5, IER3,
CD2BP2, ARHGEF2, MR1, GABRQ, HBBP1, ACOX1, PDCD6, SEMA7A, LGALS8, RAD52, DKK2, KRTAP2-4, MAP3K13, RPS20, MMP27, LHCGR, SPATA6L, NYX, STXBP5L, NDST3, PSTPIP1, PPFIBP2, ANKRD46, TNS1, MMP28

Down-regulated or lower (300):
LRP10, ENOPH1, RS1, FOXD2, GART, MACROH2A2, NSD2, CRYGC, LRFN4, NUP62, NUDCD3, NPEPL1, RPL21, TASOR, POLR2I, PRKACG, GIPR, EEF1G, TNNC1, NOC2L, GSK3A, MOCS3, CTDSPL, RAP2B, TNFSF9,
NTRK1, KPNB1, GNL3LP1, FOXL1, LCN1, NIN, NAT8B, SULT4A1, RPS19, PGAP6, SCN2B, GDNF, RNF40, KCNC2, SLC12A4, TNP2, TUBA1C, CSK, RPS18, ASNSD1, WDR25, DHRS7, ZNF8, CENPI, CDC20,
KDM4B, COG5, RNH1, RPL30, DGCR11, LGMN, WWP2, NDUFA2, RPL3L, PUS7, COPS6, NUP85, ELF5, PLCH1, ATP13A2, SEC22A, DIABLO, DNAJC11, RAE1, ZMPSTE24, DVL2, CCDC86, RAB2A, DSCC1, FIS1,
ARF1, MRPL19, CCDC30, CASKIN2, GFRA2, NDUFB1, RRP1B, PRDM9, DUSP3, RBM4, HEATR1, GTF3C1, ANAPC1, MSL3, ADAM18, DAG1, AK1, TYMS, OR2F1, RPL23A, POLA1, SUPT5H, PHF7, TMEM161A, NFYA,
NXT1, MRPS16, OR7C1, HNRNPA0, TUBA1B, MATN4, PCYT1B, AEN, RPL32, LORICRIN, PGRMC1, IFNA6, HMGB1, OXA1L, PTCH2, RUVBL2, CEACAM4, BMPR1B, RPS24, COMMD4, S100A6, CSE1L, ZFTA, PHKA1, ZSCAN5A,
USP32, AARS1, G3BP2, PIK3R2, KIF2C, ERBB2, SNTB2, TCP10L3, PDK1, FKBP6, MLEC, CDC25A, ZSWIM8, ZNF197, SMURF1, GNGT1, DPF2, SUCLG2, FER, SREK1, PPA2, STK25, TMEM164, KRT84, PSMB1,
TSPAN4, CTDNEP1, NPY2R, BCCIP, FKRP, ITGB1, TULP1, LOC100506571, BRF1, PIMREG, ETFB, RPL9, SLC35H1, NIPSNAP1, BIRC5, ATP5F1B, ADGRF1, SAA3P, CDKL2, APOBEC3B, ZIC4, FBP2, ACADS, APIP, ORAI2,
GNAI2, RPL7A, CIITA, HIF1AN, NOS3, ISCA1, SLC6A13, RPS3A, DCUN1D4, RPS6, RPLP0, RAC2, CYRIB, KRT37, LYN, NRF1, IPO4, KCNA4, XPO1, PPP2R5A, RERE, AKAP10, RITA1, GNAS, PPIA,
SGCB, SMYD5, ALDOA, DTX2P1-UPK3BP1-PMS2P11, DCAKD, RPS4X, METTL16, YIF1B, H3-3B, UQCRC1, RAD51C, RHOT1, CFAP410, ZNF443, PLK4, UPK3A, CBARP, ACTL7A, SRM, RIOX1, HJURP, GRN, TBX4, FAM110D, KPNA1,
IRS4, RAB8A, PAIP1, CREG1, PPP1R12A, PTOV1, UBC, SLC30A5, ATXN7L1, NFE2L1, KLK15, PIGR, TIMELESS, TRBV10-2, SP2, AURKA, SNX24, LOC100131510, RASSF8, CYP2U1, MST1L, ELP6, TBX10, TPT1, NCAPG2,
ROCK2, PBX2, TRAIP, SLC1A5, TSPYL5, RXRB, EEF1A1, PPFIA3, KRT10, LMTK1, SYCP1, CENPB, UCP3, GRK1, CD320, GFRA3, LRP8, VCL, CFAP70, PDX1, RAN, RPS3, COPB2, CATSPERZ, PDCD2,
CREBBP, RHOBTB1, MRPS18C, HRC, CCT6A, ALG8, NF2, ANP32E, CCDC33, PBOV1, ITPK1, HNRNPA2B1, ODF1, GPR153, GRM7, RBBP6, TADA2A, PARP1, CTLA4, RUNX1, MADCAM1, FRS3, PSMB2, SPACA1, INCENP
